Organism: Homo sapiens
Source: Enrichr library LINCS L1000 Chem Pert
Set type: genes differentially expressed after treatment with a drug or compound
Resource: https://clue.io/

Up-regulated or higher (52):
- NR2F6 (nuclear receptor subfamily 2 group F member 6)
- DTNB (dystrobrevin beta)
- EPS8 (EGFR pathway substrate 8, signaling adaptor)
- IFT122 (intraflagellar transport 122)
- MARS1 (methionyl-tRNA synthetase 1)
- CASP1 (caspase 1)
- DLEC1 (DLEC1 cilia and flagella associated protein)
- CACNG4 (calcium voltage-gated channel auxiliary subunit gamma 4)
- ESR1 (estrogen receptor 1)
- APMAP (adipocyte plasma membrane associated protein)
- RARB (retinoic acid receptor beta)
- NPBWR2 (neuropeptides B and W receptor 2)
- PMPCA (peptidase, mitochondrial processing subunit alpha)
- CCKBR (cholecystokinin B receptor)
- TMEM230 (transmembrane protein 230)
- SLC14A2 (solute carrier family 14 member 2)
- BIRC2 (baculoviral IAP repeat containing 2)
- ALOX5AP (arachidonate 5-lipoxygenase activating protein)
- CREB3L1 (cAMP responsive element binding protein 3 like 1)
- ENPP1 (ectonucleotide pyrophosphatase/phosphodiesterase 1)
- HNRNPDL (heterogeneous nuclear ribonucleoprotein D like)
- ITGB3 (integrin subunit beta 3)
- CCHCR1 (coiled-coil alpha-helical rod protein 1)
- RPA1 (replication protein A1)
- TBXA2R (thromboxane A2 receptor)
- CDC14B (cell division cycle 14B)
- REEP4 (receptor accessory protein 4)
- ZNF148 (zinc finger protein 148)
- ANKRA2 (ankyrin repeat family A member 2)
- KHDRBS3 (KH RNA binding domain containing, signal transduction associated 3)
- PRY (PTPN13 like Y-linked)
- PNLIPRP2 (pancreatic lipase related protein 2 (gene/pseudogene))
- AURKA (aurora kinase A)
- DNAH17 (dynein axonemal heavy chain 17)
- ACLY (ATP citrate lyase)
- PMP22 (peripheral myelin protein 22)
- ATP2B1 (ATPase plasma membrane Ca2+ transporting 1)
- APBA1 (amyloid beta precursor protein binding family A member 1)
- CENPS (centromere protein S)
- BHMT2 (betaine--homocysteine S-methyltransferase 2)
- IL13RA1 (interleukin 13 receptor subunit alpha 1)
- HOMER2 (homer scaffold protein 2)
- IL16 (interleukin 16)
- HLA-DRA (major histocompatibility complex, class II, DR alpha)
- NPEPL1 (aminopeptidase like 1)
- ST3GAL6 (ST3 beta-galactoside alpha-2,3-sialyltransferase 6)
- APOBEC3G (apolipoprotein B mRNA editing enzyme catalytic subunit 3G)
- HEBP1 (heme binding protein 1)
- HACD3 (3-hydroxyacyl-CoA dehydratase 3)
- KCND2 (potassium voltage-gated channel subfamily D member 2)
- DPT (dermatopontin)
- CACNG5 (calcium voltage-gated channel auxiliary subunit gamma 5)

Down-regulated or lower (19):
ABI2 BIRC3 CA4 CACNB1 CDC45 CLOCK COX7C CPA2 DUSP4 EIF2B3 ELAC2 GAPDH HDAC6 INHBE IRF5 KCNJ12 PPP1R7 SERPINA6 SMC4

Set: CPC008 A375 6H-ncgc00167097-01-10.0
